# CDK16 knockdown 96h PC3

Organism: Homo sapiens
Source: Enrichr library L1000 Kinase and GPCR Perturbations
Set type: genes differentially expressed after knockdown, knockout, mutation or overexpression of the named gene
Resource: https://clue.io/

Up-regulated or higher (300):
MAP2K1, RFPL3, FLRT1, DOK3, PDE12, PDE6A, CPLANE2, TRIM46, KRT32, OR7C1, SLC1A2, PLEKHG6, ATP2B3, CDK17, OR2C1, PSD3, LOC100287387, ROGDI, HCN4, DNALI1, GBX1, TUSC2, KDSR, HCRTR2, CHRNB3,
GABRR2, IFNGR2, MTMR1, TESK1, TRADD, ZNF355P, PATJ, CDCA4, KDM6B, SPAM1, SLC9A3, KIAA1654, SCUBE3, TCP10L3, NUP42, LGI1, POLR1E, SAYSD1, MSANTD2, NAA80, RAB9BP1, NAG18, IFNA5, GSTA3, WNT6,
STAG3L4, CTC1, UBE2J1, COL4A4, GFRA3, WDR25, MAPK9, TEX15, PIK3CD, ARHGEF38, ADAM3A, MAL, APEX1, PCDHA9, TEP1, LARP6, IGF2R, ATG5, PRG3, MYO1D, SERTAD2, NOS1, INHBC, FLJ11292, RAP2A,
ADO, TUT4, USP10, AGGF1, PCDHB1, BLNK, CHRNB4, KAT8, ZNF197, ADAMTS1, MYCNOS, MMP17, SPATA31F2P, DRC11, RAB36, FOXE3, FCGR1A, STAB2, MAGEB4, SMG7-AS1, LZTS1, TENM4, BCKDK, PLAC4, FLJ13224,
PYHIN1, H2BC14, RTCA, MTRF1L, POU2F2, MYOZ3, GLRA1, DEF8, DENND2D, PRR15L, EPHA3, DELEC1, OR10H2, CDKN2A-AS1, SLC6A5, CYSLTR1, HSBP1, SMO, ASH1L, PCDH11X, WDR7, ACSBG1, GRM5, KRT85, GRM7,
ONECUT1, EPB41L4B, ZNF79, DTX3, GREB1L, CTAGE11P, ALAS1, KCNA1, FBXW10B, VAMP1, CDC14A, BTRC, PRDM12, DOC2B, SUGP1, SNX13, TTC22, LINC00652, ACKR2, PARK7, GSTT4, SLC7A10, CCAR2, PLSCR2, MARF1,
PDZD7, SSTR4, FGFR2, GPR3, BCL2A1, PCDHGA1, MARK3, CALY, SERTAD3, INSIG1, BPNT1, SPOCK3, DIAPH2-AS1, NSUN7, LARP7, NOP14, OR2J2, CZIB, GRPR, ZNF471, WNT1, TMA16, LRRC31, FOXI1, PPP4R4,
LPAL2, CABP1, TAS2R8, SEC14L5, SPATA1, PCDHA6, HRK, SCAMP5, GABRA4, CD58, TEAD4, FSHR, IKZF3, AP4E1, FLJ42627, IMPG1, SIN3B, PBXIP1, GPR50, CHD5, OR2W1, TRIM10, OR2J3, CTBP2, CSNK2A2,
RAD54B, ZIC4, DAGLA, KCNJ4, TRIM2, KSR1, STX8, IL12A, PDP1, FGF16, HTR4, MIR622, P2RX5, IMP4, ATRNL1, APBB2, CCDC87, RALGPS2, IL22, WWC1, DAB1, TAS2R7, ALDOAP2, HRC, DSCR4,
KCNQ3, ARHGAP28, ZNF44, ACTA2, EPB41L5, SCN11A, PHF14, ERICH1, TRIM13, TAS2R3, H3C12, TTF1, NCS1, PCCA, GNPDA1, VHL, KIF5A, CDKL2, HCG4B, KIR2DL1, SLC22A2, ST8SIA2, HECW1, BFSP1, FNDC3A,
TMEM151B, LHCGR, FETUB, MTNR1B, BCORL1, GADD45A, GJB3, FLJ20712, EFR3B, ENTREP2, H2BC7, HHLA1, LOC51145, SWAP70, KNL1, AVPR1A, NCDN, HYAL3, FBXW12, FAM90A1, PIK3C3, ZBTB44, AZIN1, ADPRH, KLHL18,
NPY6RP, GRIP2, RASL10A, FTL, MC5R, IFNA6, SMAD5-AS1, AQP7, BET1L, TMEM144, DLGAP2, GAD2, MBTD1, ZC3H7B, SOX2, PRKCQ, FAM135A, TACR1, BRF1, GABRR1, TOX4, NR5A1, CHAT, SLC5A12, P2RY4

Down-regulated or lower (300):
ASCC3 CRYGC TMEM80 ANGEL2 METTL18 BORCS6 DBR1 NEK4 MTHFD1 MCM3 PML TNR COG2 FHL3 ADI1 RHO RBM34 FANCC ANKRD7 MLL4 PRDM16 CFB ARL1 BAD ICAM1
MYCBP RNF10 GPX3 DONSON CAPN15 ZFPL1 RAB2A TNK2 RMC1 CAPN1 RASA3 FOXL1 RECQL5 ELAVL2 SRSF2 PLOD1 CDA SIGMAR1 ZNF271P RNF8 H1-10 CALU GMPPA UBXN6 BTBD3
FGF17 TIMM9 PLCG1 TTC13 YBX2 TRRAP PNP ALDOA BTBD2 PKD1 LTN1 CYTH3 TSPAN4 SMARCA4 DSPP MKRN1 ARHGAP6 SNRPD1 KLK15 EDEM3 C1orf159 MTIF2 SUV39H1 UQCRC1 ODF1
RPA1 FUT7 CS PUF60 PICK1 DCTD COPB2 PFKFB4 PCBD1 RBM14 MYD88 CXCL11 SNCB RAPGEF1 RPL23AP53 MAPK1IP1L ALDOC PIAS1 MFN1 TCL6 PAICS UBOX5 AOAH PROS1 EFCAB14
ZNF266 GMNN RNF126P1 ZNF236 SH2B1 EMP3 CYB561 FBXO7 PPP6R2 PRM2 B9D1 HSDL2 AGFG2 PIDD1 NPR2 DCAKD GNAT3 NBR1 RSAD1 NRF1 RPA3 GINS1 HACD3 NISCH TNP1
HLCS ARL4D TK2 OCRL AKAP5 KIF25 SEC61A1 SNTG2 BMI1 IDI2-AS1 NDRG3 LYRM1 ZMYND11 TSPY1 GFRA2 MAGEL2 NOP16 CD300C RRS1 DUT PDHA1 BRMS1 HSPA8 LHX5 SLC25A17
DLL3 ZNF276 IFT88 PLA2G15 PBRM1 ARIH2 RPRM WWOX ABCB8 DNAJB12 OR3A3 AKAP4 ELAC1 TEDAR DHRS7 FANCI TRAPPC14 RGS14 SPAST ASXL1 NUP85 TIMM8A TRA2B PRORP ATF7
PIP4K2B PRR7 PIGO SNRNP70 HOXD9 SFI1 DCAF17 FNBP4 IMPG2 ARMCX4 RNF39 SRD5A3 RANGAP1 NAPA CEP85 USP7 DNM1 GRM1 LOC79999 NOL4 CD93 SNX17 MKRN3 RBM26 FBRS
MCM4 ALG8 SNX6 MIIP KIR3DX1 PDCD1 SPAG8 HARS2 LRRC41 CDC45 TIMELESS RPL17 FOXJ3 PACSIN3 EFCAB6 MSI1 NPY4R TNS2 VEGFD COL6A1 ATF7IP2 CNOT9 SLC39A9 TYW1 PRAME
TSFM XPA PPARA ARAF PCNA CST8 NPEPL1 FUT5 HNRNPM ARTN OPA1 TPRKB NDUFAF5 PGRMC1 SREBF2 SCARA3 PDIA5 MFAP3 SLITRK2 ATR ADK CDC14B SIPA1 KANK2 SPTAN1
AP5S1 RERE TFAP4 NSUN3 PRR16 PIAS2 SNRPD3 PCYT1A UBE3B COPG1 B4GALT4 PRPF39 SLC41A3 CAND2 NECAB3 H1-1 RPL10 SEC23B FKBP6 PHGDH NPDC1 MON2 DYNLRB1 PPP1R14B BLM
PPP2R3C ZNF384 ARPIN PLEKHH3 AFG3L2 ESPN SSNA1 CYLC2 TIMM44 CD160 ENTPD2 PHF2 SPATA6 LMTK2 GPX2 POLR2B SMARCD2 POLR1G C2CD5 FASLG SNTB2 COMMD4 AGER RXRB MUC8
